Organism: Homo sapiens
Source: Enrichr library RNAseq Automatic GEO Signatures Human
Set type: genes differentially expressed between conditions of a GEO RNA-seq study

Up-regulated or higher (250):
TLR6, HSF1, WDR55, NFS1, FAM241A, MAPRE2, TMEM254, ALDH16A1, TUBA1A, FRMD5, HAUS8, DENND4A, TNFAIP1, FAM219A, GSTZ1, MEA1, GFM2, HIF1AN, ULK3, NME7, MYG1, FAM120A, TAGLN2, SLC4A7, PALLD,
MRPL24, DHDDS, RNASEL, DDX41, BBIP1, RIC1, PHLPP2, AVEN, CDC23, COQ8B, AP4B1, RMND5B, FKRP, RSU1, NDUFB3, CLU, SFXN3, RAD23A, RTCA, ARHGEF10, STK40, NRBP1, BMERB1, AP1B1, CDK16,
DESI1, ZDHHC2, IL6R, IFNGR2, KRTAP2-3, MTUS1, ORMDL2, MEAK7, RNFT1, ADPRHL1, SLC25A11, UHMK1, GLB1L2, PITRM1, UBE4A, EDEM3, DICER1, REEP3, BLZF1, PRXL2C, ATP5MC2, KDM8, FAM234A, LONP2, RBSN,
GDE1, RTN4, PTPN21, MTMR10, MTOR, SHISA5, VAMP3, TAF9, FKBP10, ABT1, CALM3, JUN, CFAP43, DPH3, PLEK2, TUBB2A, LETM2, RPS6KB2, DNTTIP1, WDR11, ITPRIP, IFT57, PPP1R16A, HAX1, LMBR1L,
DIP2C, GBF1, PCSK7, PLEKHM1, BLVRB, SHCBP1, MAP1LC3B, PSMD3, LMLN, TRAK2, MYO5B, MICB, RAB36, HECTD3, CFAP263, ATG3, HSD17B7, CEND1, AP4E1, MAP3K7, GABARAPL2, MAP1LC3B2, INO80, RMDN3, ARL2-SNX15,
COQ4, CTSA, TPM1, PAN2, TMX4, TADA3, GRAMD2A, SCYL1, GAS6, MTIF3, CTU2, IGF2R, P3H4, BCL2L12, TCTN3, TMOD2, CCNYL1, TSG101, MSRB3, KIF3B, LIMK1, ALOXE3, LAMB3, STAMBPL1, S100A10,
DRC9, PANK3, TNRC6A, CDC42SE1, ARHGEF18, FBXO10, DCTN2, LAMB2, GAA, TCTA, UGT8, MOSPD1, RPA3, MAP1B, COXFA4, MED8, HRH1, COL6A3, TMEM205, SLC35A4, SPAG1, ATP6V0D1, UMAD1, TIMMDC1, NEIL2,
GUSB, PSMD2, IFT81, JAZF1, KRT10-AS1, ADAM9, ZDHHC16, S100A11, MUM1, LAMC2, TMEM237, ENTPD5, HMGA2, FYCO1, CFL2, LIMA1, CLTB, MAP3K3, IL10RB, TRAPPC12, ABHD4, EIF2B2, RHOC, SH3GL1, ATP6V1E2,
DHFR, RAB11FIP2, ZNF37A, HSBP1, SPATS2L, WDR35, PRSS3, TMEM230, UFD1, DHRS2, GON7, PEX6, ITGA2, AHSA1, CYLD, ADI1, ARPC1A, PEA15, IL1R1, NEDD4, MYH15, SLC35A5, PFAS, NDRG4, TBC1D19,
SLC25A46, UBE2V1, ABCB8, COQ3, AREG, SIRT2, BTBD1, STX3, PIGT, OSTM1, KLHDC3, LURAP1L, PSENEN, ETFDH, SCYL2, FBXW5, UNC13B, DPYSL5, FASTK, POP5, ZNF804A, ADIPOR1, DNAL1, CASP7, BICD2

Down-regulated or lower (250):
IGFBP2 DPYSL3 ELK3 NUCKS1 ANO1 NFIA ZNF618 CENPV GDA CASP2 FKBP5 CAAP1 TFG PURA ABL1 PFKP SMC5 SPOPL EIF2S3 NRIP1 PPTC7 ARPC2 AFAP1 SDCBP KCNN4
PTPRJ VSNL1 ERCC6 NUDT19 KITLG GPR63 KCTD12 IFITM3 KANK1 SEPTIN8 GNPDA1 MYB MYO1D ATP8B1 UNKL ANXA5 NT5DC3 KRT18 LCN2 ERRFI1 LAMB1 KBTBD6 CDK5R1 RBPJ ATP1A3
YTHDF1 RABGGTB DELE1 CHST14 PLAGL2 ATXN10 CDC42SE2 ZNF704 GNAQ CAVIN2 LRRC8A S100A4 HINT1 NFIB ZNF532 TRIB2 WWTR1 G3BP2 TMEM109 CBX6 CTDSP2 TNS3 KANK2 PHLDB2 AHR
CXADR DNAJB9 ERMP1 CDV3 GRIN2B BCL9 VANGL1 SYT7 MEX3C TXNDC15 DYRK2 PTMAP5 UNG ZNF33B SWAP70 TBP TRIM59 C10orf88 SKI BCAP31 ZBTB18 RAB7A DCAF17 ZKSCAN2 PKN2
CD81 SARNP PRKAG2 DRG2 KLHL15 SMARCD2 ERI1 MTAP BLOC1S6 CDC50A KIF21B TMEM216 ARID1A PCSK9 SLC25A6 NOTCH2 RBBP4 TNFRSF6B DSC2 CEMIP ZNF428 METTL9 THUMPD2 CHSY1 PTTG1IP
RAD21 CCNP CBFB DLG1 ESYT2 CNNM2 GPBP1L1 TNS4 CXCL16 RFX7 PROM2 PCCB GYS1 OCIAD1 ANKRD27 DESI2 FRMD8 GET1 DCTN4 NIPSNAP2 BRI3BP CYP24A1 FOXP4 CTDSPL2 CD44
PM20D2 SUSD2 ZMYM4 MBP ALDH1A3 CHMP6 ARPC4 SEC22B TSLIG3B ZNF74 RPL23 SLC39A4 FUT8 EIF1AX BBS2 RNF139 DDAH1 COCH MRPL9 EPS8 PIK3R3 BAHD1 SEPHS1 PTGFRN CCNC
TXNRD1 DHRS3 PTPN3 ITGB8 CCDC6 SLC25A37 DCP2 TSPAN14 NIPA1 SLC30A7 EPHX1 C1orf174 TNNC1 TM4SF18 TGM2 NPC2 FZD5 PTMA DLX1 ETV5 SCAMP1 ABCC4 CRYBG1 ANKLE1 STX10
COL9A3 PCYOX1 HR ASCC1 PLCB4 CPOX NFIX SPARC CNOT6 POLDIP2 MBTD1 NSF PDCL CHDH GRHL2 JADE2 HYOU1 PLAU CCNJL STMN3 CCNA2 PLCD3 TEX30 MAPKAPK2 TOB1
MFAP3L SPTLC1 KRT8P36 CEPT1 PIM2 IDE MDM2 KRT8 AP2M1 AP1M1 CAPNS1 WSB2 ZNF395 VCP USP18 ITGB4 SRSF9 IQSEC1 PHKA1 TEX264 MARK2 SLC1A3 MCM3 DTX4 C1orf226

Set: Vorinostat-Resistant Hct116 Vorinostat-Resistance Candidate GSE56788 4
Study: GSE56788
